# CPC003 HCC515 24H-flumethasone-10.0

Organism: Homo sapiens
Source: Enrichr library LINCS L1000 Chem Pert
Set type: genes differentially expressed after treatment with a drug or compound
Resource: https://clue.io/

Up-regulated or higher (61):
- BCL6 (BCL6 transcription repressor)
- BTBD2 (BTB domain containing 2)
- PSMD4 (proteasome 26S subunit ubiquitin receptor, non-ATPase 4)
- DDX3X (DEAD-box helicase 3 X-linked)
- ATP2B2 (ATPase plasma membrane Ca2+ transporting 2)
- ECEL1 (endothelin converting enzyme like 1)
- NUDT7 (nudix hydrolase 7)
- EPS15 (epidermal growth factor receptor pathway substrate 15)
- IFRD2 (interferon related developmental regulator 2)
- IFNA2 (interferon alpha 2)
- ATXN10 (ataxin 10)
- ERG28 (ergosterol biosynthesis 28 homolog)
- NXT1 (nuclear transport factor 2 like export factor 1)
- APOBEC3B (apolipoprotein B mRNA editing enzyme catalytic subunit 3B)
- HNF4A (hepatocyte nuclear factor 4 alpha)
- RC3H2 (ring finger and CCCH-type domains 2)
- LAP3 (leucine aminopeptidase 3)
- SMNDC1 (survival motor neuron domain containing 1)
- ATOSB (atos homolog B)
- AGO2 (argonaute RISC catalytic component 2)
- PDIA5 (protein disulfide isomerase family A member 5)
- NOL3 (nucleolar protein 3)
- ATP2C1 (ATPase secretory pathway Ca2+ transporting 1)
- SHTN1 (shootin 1)
- CLSTN3 (calsyntenin 3)
- WSB2 (WD repeat and SOCS box containing 2)
- LGI1 (leucine rich glioma inactivated 1)
- APOBEC3A (apolipoprotein B mRNA editing enzyme catalytic subunit 3A)
- EPS8L2 (EPS8 signaling adaptor L2)
- TRIM13 (tripartite motif containing 13)
- IL16 (interleukin 16)
- ARID5B (AT-rich interaction domain 5B)
- BCAN (brevican)
- WNT7A (Wnt family member 7A)
- HNRNPF (heterogeneous nuclear ribonucleoprotein F)
- RAP2A (RAP2A, member of RAS oncogene family)
- IQSEC3 (IQ motif and Sec7 domain ArfGEF 3)
- LHCGR (luteinizing hormone/choriogonadotropin receptor)
- C6orf120 (chromosome 6 open reading frame 120)
- CDK10 (cyclin dependent kinase 10)
- DNAJA2 (DnaJ heat shock protein family (Hsp40) member A2)
- IFT81 (intraflagellar transport 81)
- PTPRF (protein tyrosine phosphatase receptor type F)
- DGCR6L (DiGeorge syndrome critical region gene 6 like)
- RASA1 (RAS p21 protein activator 1)
- MAPKBP1 (mitogen-activated protein kinase binding protein 1)
- HTR3A (5-hydroxytryptamine receptor 3A)
- RASGRF1 (Ras protein specific guanine nucleotide releasing factor 1)
- ASGR2 (asialoglycoprotein receptor 2)
- GTF2H2B (general transcription factor IIH subunit 2B (pseudogene))
- WIPF2 (WAS/WASL interacting protein family member 2)
- CCL18 (C-C motif chemokine ligand 18)
- EDA (ectodysplasin A)
- NFIB (nuclear factor I B)
- C14orf93 (chromosome 14 open reading frame 93)
- BMAL1 (basic helix-loop-helix ARNT like 1)
- ITGA6 (integrin subunit alpha 6)
- MAP7D1 (MAP7 domain containing 1)
- ACOX3 (acyl-CoA oxidase 3, pristanoyl)
- ARFIP1 (ARF interacting protein 1)
- CYP1A2 (cytochrome P450 family 1 subfamily A member 2)

Down-regulated or lower (72):
ABHD6, ACOT13, ADI1, AKT1, AKT3, ANK2, ANKRD2, APAF1, API5, ARHGAP19, ARHGAP35, ASMT, ATP6V0A1, ATXN7L1, BCAP29, BCLAF1, BCR, BRD3OS, BTN2A2, CACNA1I, CALU, CALY, CDKN2D, CHRNA4, COL10A1,
COX7A2, CPNE6, CYP3A43, DDR1, DDX28, DKFZP434A062, DPY19L2P2, DTX2, EFCAB11, EPAS1, F3, FAM149B1, FBXO38, FDFT1, FGA, GPRASP3, GRM4, GRN, GUF1, HSPH1, IDUA, ITIH4, IVD, KNOP1, LINC00574,
LMX1B, MELK, MGRN1, NFATC4, NTRK2, ODAD2, PIGB, PIK3R3, PTPN1, RAC2, SATB1, SLC37A4, SMC1A, SMC4, TFAP2A, ULK2, VIPAS39, YME1L1, ZNF783, ZNHIT2, ZNHIT3, ZNHIT6
